RNPC3
Homo sapiens, Harmonizome dataset CM4AI KOLF21J CRISPRi Gene Perturbation Atlas

RNA-binding region (RNP1, RRM) containing 3. Two types of spliceosomes catalyze splicing of pre-mRNAs. The major U2-type spliceosome is found in all eukaryotes and removes U2-type introns, which represent more than 99% of pre-mRNA introns. The minor U12-type spliceosome is found in some eukaryotes and removes U12-type introns, which are rare and have distinct splice consensus signals. The U12-type spliceosome consists of several small nuclear RNAs and associated proteins. This gene encodes a 65K protein that is a component of the U12-type spliceosome. This protein contains two RNA recognition motifs (RRMs), suggesting that it may contact one of the small nuclear RNAs of the minor spliceosome. [provided by RefSeq, Jul 2008] (NCBI Entrez Gene Database, 55599)

Set type: gene perturbation
Association: gene-gene perturbation associations by differential expression of gene A following perturbation of gene B
Measurement: gene expression by RNA-seq

Increased expression (334):
SYPL2 RXRB HNRNPA1 PGLYRP1 MMP9 GLRX5 ZNF862 CYLD NAGS AKR1E2 GGACT BMP8A IKBKE IPCEF1 HGH1 CYP2E1 SLC22A4 C1orf202 SLIT1 ALOX12B CDAN1 FAAP100 OSR2 DBP DUSP19
OSBPL7 PSD4 SLC16A8 ACADL TCL1A GABRA2 CIITA RBP5 RNF166 ZBTB42 RASA4B SPINK2 SLC16A13 DHDH ZFP37 NANOS2 SYBU PNMA6A SPINK14 PDLIM4 SOX10 C5orf47 PNMA2 RCN3 VAMP5
BMP4 CTPS1 PBX2 PTCHD4 REM2 SPTB FAM110D LTBR TPPP RNASE9 CAMK1G RAMP1 GMNN YY2 CCDC30 WDR5B SERF1B H2BC10 TRPV5 ADAMTSL2 ZNF554 NABP1 SERPINF1 GPD1L TTPA
PLK3 LRTM1 MIXL1 LOC124904542 RPS3 RPS7 ASB2 TMEM190 ACTL6B ARMC5 RASD2 KL OSTN CNTN3 ASIC3 COX8C PABPC1L2A PABPC1L2B C16orf96 MGAT4C ALX4 PVALEF H4C4 H2BC13 CFAP91
VXN CALHM6 CLXN PGGHG PNMA8A RADX DMAC2L PUM3 ZNF77 LAT STARD8 SAMD10 ABHD12 ACHE KIAA0232 NKX3-1 LTC4S LINC02798 GJA4 CRYAB CST11 ENPP6 ZNF17 ZNF502 CDH6
WDR81 ALG1L2 STAR IRF4 FAM43A PGLYRP2 RASAL1 FAM186B C1QTNF3 A2M TBX6 ESR1 SCIMP PDE1A ZNF570 PRKCD S1PR1 ZIC4 HCN2 IZUMO3 HHIP EFCAB7 GPR18 LYG1 EVA1B
ZNF784 TLL1 LHFPL1 FBP1 TAC4 SLC47A2 HTR1E PEBP4 HSD17B8 WDR4 SYNM GABRB1 ZNF415 SPATA1 MPZL2 HTR2B CCDC88B LRRC36 KEL KIAA0513 TMEM74B KCNK3 ABCG2 CLC SMKR1
TTLL11 FAM8A1 EMP3 TMEFF2 DRD3 GFRAL DLX3 AOAH LGALS12 SLC25A30 ADAP2 PLA2G3 SYT4 RPL12 TMEM255B SLC17A7 EVI2A NPM2 DLEC1 PLD6 SMIM18 RASL11B VARS2 OR2F1 PCDH10
RMDN2 EMILIN1 NSA2 KLK7 CHRNA4 MTPN ABCB6 USP35 ITGB3 SLC4A3 EPHA3 GSDMA CMTM2 MGAT3 AGBL1 CLPTM1 SLITRK1 SLC34A2 F13A1 ALDH6A1 ACKR2 AMDHD1 C10orf95 RASEF MAN2B2
TNFRSF10C TRPM8 BTF3 EPN3 STARD10 PEX11A C17orf100 SUN3 MST1 DNAJC28 TMEM81 TULP2 LPA AZU1 KCTD4 NLRP2 GNB3 ASCL2 PYGM IFI16 RPS19 CDR2L PIGK RALBP1 MMP24OS
HEBP1 GEMIN6 PSMA4 ANKFY1 AHI1 APIP NDUFAF6 LRRC4C GNG5 GOLIM4 PSMB3 CDC20 FAM76B MOGS PLEKHG1 SYNJ2BP SGK1 AFDN RPS18 PRPF40B PJA1 ATP5MC3 YTHDF2 H3C2 RPL34
LPCAT2 WIPI2 TTC39B FUT2 MRM1 PYY MYO1H ZBTB34 PDE7B SYNPO DNAJC8 PREB ZC4H2 RUFY2 OCIAD1 HEPH HACD3 NOC2L ARRDC3 FMO4 C1orf94 GFRA2 IQCN SPACA6 TRMT10A
CCM2L SCRN2 SLITRK4 NUP62CL PLXNC1 CLPP RPL13 TIMM8B SLC35E3 ZNF48 TPT1 FAM219B AKAP10 MCU SRPK1 KDM2B CASP2 SEC14L4 SQLE NATD1 RPLP1 SHB MLF1 NDRG2 R3HCC1L
UFC1 PVALB DENND2D UBE2L6 PSMA2 ATP1B3 PRKAG1 KAT7 RPL24

Decreased expression (201):
NFKBIB, DRG2, KLRG2, URGCP, SH3GL2, UNC79, CLMB, EPHB1, SMAD2, PKNOX1, SMAD1, ZNF704, EEFSEC, TMEM161A, KPTN, PCDHB2, NRM, COL4A3, METTL23, OSBPL10, CENPM, SMG8, OSTF1, PAPPA, CAND2,
THSD4, DNAJA4, RAB39A, ARFGEF2, LGALS8, TCAIM, ZNF562, GAS7, MTMR7, SMIM13, CHST15, PDCL, PHAF1, NAPEPLD, CEP89, OTULINL, PDGFC, JADE3, ZNF226, SERAC1, PILRB, DLGAP3, MSMO1, C2orf68, NOTCH2NLC,
DYNC1I1, MRPL35, NFATC4, ST3GAL4, COPS5, CDC42BPB, NKIRAS2, SREBF2, GNA12, LRP1B, XNDC1N, RELL2, RSKR, PGBD1, ASB13, TRIM39, LIPT2, TMEM266, ANTKMT, JRK, MGAT4A, TTC23L, GSTZ1, HIPK2, EEF1A2,
RAB27A, UBL4A, ANKRD33B, AGAP4, NPTXR, CISD2, NCOA7, EPHX1, ZNF551, UCK2, SCD, ELF2, COL1A1, DEPDC4, ETV6, SPDYE3, ERICH2, RHOG, CAVIN4, NKTR, FBXW2, PAN3, RORB, KCNN3, ZWILCH,
HMOX1, CDK19, SDR39U1, RAB9A, MON1B, CCDC43, ALG1, DYRK1A, TAF13, CHMP2B, FBXW4, YARS2, CENPC, MTRES1, DHTKD1, FBXO21, APOLTP, TTYH1, ACTR5, ITPR3, BCAS4, ZFX, ADAMTS2, PPFIA2, SLC7A8,
ZYG11A, DOCK10, GARIN1B, CYB5D1, SYT7, ZNF692, CFTR, CYP3A5, H3C6, SLC17A9, OSBPL5, SLC61A1, TSPAN15, SLC10A1, CAPN2, DYSF, FAM217A, RMC1, ZNF224, HIP1R, PPM1F, ZMYM5, SEPTIN5, TTC12, FASTKD5,
BICRA, ZNF395, BFSP1, RUMY4, LY75, LGI2, OR3A2, WNT5B, ZSCAN20, MFSD6, MPZ, TMEM52, TMC1, NRG4, AMACR, ALG14, ARID5B, NXF1, PPP1R3E, CLN5, ARL10, PCDH9, ADAMTSL1, TMEM63C, GPR162,
F12, ZBTB8B, PLEKHG2, JAK2, WEE1, NCAN, ZNF439, SNX22, PRSS12, EPAS1, MTBP, DYNC2LI1, GAA, ZNF691, HSD17B14, MAML3, SLC17A5, LUZP2, ENOPH1, LUC7L, KIAA1549L, AURKB, TMUB1, TPMT, KMT2C,
IDH3B
